Organism: Homo sapiens
Source: Harmonizome dataset Carcinogenome Chemical Perturbation Carcinogenicity Signatures
Set type: small molecule perturbation
Association: gene-small molecule perturbation associations by differential expression of gene following small molecule perturbation
Measurement: gene expression by L1000 assay

Increased expression (61):
NUCB2 TRIB3 GLRX COMP ABCB6 CHIC2 LGMN IDE HMGA2 AGR2 LRP10 S100A4 CHAC1 POLD4 PLP2 TMEM59 ETV4 TIAM1 PRAF2 ST6GALNAC2 MSRA DHRS7 STK10 B4GALT3 ATP10D
LOC114841035 DUSP4 NIPSNAP1 MLLT11 ECH1 SLC27A3 TRIB1 FOXK2 TXNDC15 SLC2A6 GAA MINPP1 RPN2 CRELD2 VPS54 SERPINE1 GRN MAPK6 P3H1 SQLE VPS72 INSIG1 VKORC1 WBP1L IER3
SREBF1 TCF12 DCUN1D4 IGFBP1 ANO10 GLB1 LAMC1 HEXB ITGAV PLEK2 SLC35G2

Decreased expression (95):
- HMG20B (high mobility group 20B)
- ADRB2 (adrenoceptor beta 2)
- S100A8 (S100 calcium binding protein A8)
- POLR2I (RNA polymerase II subunit I)
- SLC25A46 (solute carrier family 25 member 46)
- PPP2R5E (protein phosphatase 2 regulatory subunit B'epsilon)
- FAIM (Fas apoptotic inhibitory molecule)
- PRR15L (proline rich 15 like)
- PARP2 (poly(ADP-ribose) polymerase 2)
- UBE2C (ubiquitin conjugating enzyme E2 C)
- SNRNP25 (small nuclear ribonucleoprotein U11/U12 subunit 25)
- LDHD (lactate dehydrogenase D)
- CHMP4B (charged multivesicular body protein 4B)
- CIAPIN1 (cytokine induced apoptosis inhibitor 1)
- NT5DC2 (5'-nucleotidase domain containing 2)
- GCC1 (GRIP and coiled-coil domain containing 1)
- GABRA2 (gamma-aminobutyric acid type A receptor subunit alpha2)
- VPS4A (vacuolar protein sorting 4 homolog A)
- HMGN3 (high mobility group nucleosomal binding domain 3)
- ABCA3 (ATP binding cassette subfamily A member 3)
- C1QBP (complement C1q binding protein)
- STMN1 (stathmin 1)
- ANXA2 (annexin A2)
- SGK1 (serum/glucocorticoid regulated kinase 1)
- RINT1 (RAD50 interactor 1)
- STUB1 (STIP1 homology and U-box containing protein 1)
- PTK2 (protein tyrosine kinase 2)
- PAPSS2 (3'-phosphoadenosine 5'-phosphosulfate synthase 2)
- RBM34 (RNA binding motif protein 34)
- MFSD12 (major facilitator superfamily domain containing 12)
- GTPBP8 (GTP binding protein 8)
- SMNDC1 (survival motor neuron domain containing 1)
- BET1 (Bet1 golgi vesicular membrane trafficking protein)
- TRIP6 (thyroid hormone receptor interactor 6)
- DNAJB1 (DnaJ heat shock protein family (Hsp40) member B1)
- TIRAP (TIR domain containing adaptor protein)
- RALGDS (ral guanine nucleotide dissociation stimulator)
- PSMC2 (proteasome 26S subunit, ATPase 2)
- SSBP1 (single stranded DNA binding protein 1)
- POT1 (protection of telomeres 1)
- FASN (fatty acid synthase)
- NR2F1 (nuclear receptor subfamily 2 group F member 1)
- DUS4L (dihydrouridine synthase 4 like)
- NKAPD1 (NKAP domain containing 1)
- ZNF134 (zinc finger protein 134)
- ZNF35 (zinc finger protein 35)
- DCK (deoxycytidine kinase)
- GINS2 (GINS complex subunit 2)
- VTI1B (vesicle transport through interaction with t-SNAREs 1B)
- CTNND1 (catenin delta 1)
- PLK2 (polo like kinase 2)
- TLK2 (tousled like kinase 2)
- AUTS2 (activator of transcription and developmental regulator AUTS2)
- POLR2J3 (RNA polymerase II subunit J3)
- GADD45B (growth arrest and DNA damage inducible beta)
- DLAT (dihydrolipoamide S-acetyltransferase)
- SBNO1 (strawberry notch homolog 1)
- CDC20 (cell division cycle 20)
- DNAJC2 (DnaJ heat shock protein family (Hsp40) member C2)
- THAP1 (THAP domain containing 1)
- SLC4A1AP (solute carrier family 4 member 1 adaptor protein)
- KRT4 (keratin 4)
- IMP4 (IMP U3 small nucleolar ribonucleoprotein 4)
- BAHCC1 (BAH domain and coiled-coil containing 1)
- ZNF394 (zinc finger protein 394)
- CERT1 (ceramide transporter 1)
- PRKAR2B (protein kinase cAMP-dependent type II regulatory subunit beta)
- PRKAG2 (protein kinase AMP-activated non-catalytic subunit gamma 2)
- SUPT4H1 (SPT4 homolog, DSIF elongation factor subunit)
- RASA4B (RAS p21 protein activator 4B)
- ANKRD6 (ankyrin repeat domain 6)
- PYY (peptide YY)
- RBM48 (RNA binding motif protein 48)
- COMMD9 (COMM domain containing 9)
- RPF1 (ribosome production factor 1 homolog)
- HRAS (HRas proto-oncogene, GTPase)
- NR3C2 (nuclear receptor subfamily 3 group C member 2)
- TAF1C (TATA-box binding protein associated factor, RNA polymerase I subunit C)
- ZNF14 (zinc finger protein 14)
- RGS7 (regulator of G protein signaling 7)
- BECN1 (beclin 1)
- LOC128966597 (MAL-like protein)
- ECHS1 (enoyl-CoA hydratase, short chain 1)
- MYNN (myoneurin)
- VDAC3 (voltage dependent anion channel 3)
- IPO4 (importin 4)
- COG5 (component of oligomeric golgi complex 5)
- MCM3 (minichromosome maintenance complex component 3)
- COQ3 (coenzyme Q3, methyltransferase)
- PARP1 (poly(ADP-ribose) polymerase 1)
- TIMM8A (translocase of inner mitochondrial membrane 8A)
- PARP8 (poly(ADP-ribose) polymerase family member 8)
- TRPM2 (transient receptor potential cation channel subfamily M member 2)
- CAPN15 (calpain 15)
- HOXA5 (homeobox A5)

Set: CRCGN016_MCF10A.WT.HP_24H:G07
4,4'-methylene-bis(2-chloro?aniline) 97.94 um perturbation at 24 h in MCF10A.WT.HP (Carcinogenome)
